# Lipid Droplet-Low Droplet-Rich Hippocampi GSE139542 1

Organism: Mus musculus
Source: Enrichr library RNAseq Automatic GEO Signatures Mouse
Set type: genes differentially expressed between conditions of a GEO RNA-seq study

Up-regulated or higher (250):
Camp, Slc2a6, Nadsyn1, Dolpp1, Wfikkn1, Tpcn1, Acrbp, Heg1, Bptf, Stard9, Herc1, Gm28035, H2-Q7, Slc20a1, Lilrb4b, Mmachc, Nol8, Amn1, Fus, Thbs2, Gp9, Nopchap1, Pank4, Trim41, Anp32b,
9930111J21Rik1, Htra3, Slfn10, Acvr2b, Klf4, Ifitm3, Ino80d, Cybb, Plbd1, Nlrp1c-ps, Lpar6, Mettl28, Pdcd1, Mau2, Clec7a, Luc7l2, Taok1, Ccdc192, Baz2b, Ash1l, Erdr1x, Saa3, Trim12a, Tgfbi, Clk2,
Gm42718, Mycbp2, Gm42715, Anxa1, Ubn2, Csf2ra, Mmp14, C3, Kctd10, Adamts16, Myo5a, Teddm2, Adrb2, Bhlhe40, Chi3l1, Bltp1, Cdkn1a, Kmt2e, Snrnp70, Lime1, Trip6, Rock1, Gm8113, Ankrd11, Ccl12,
Rsrc2, Metap1d, Utrn, H2-T24, Cep295, Eif3a, Apobec3, Vamp1, Snx29, Golga4, Irf7, Nav2, Lpl, Ddx5, Sap130, Rsad2, Axl, Klf2, Gm42669, Sh3pxd2a, Oas3, Tmem176b, Zfp688, Safb2, Usp34,
Nos1ap, BC037034, Rps12l1, Yod1, Runx1t1, S100a9, Map4k4, Atp8b2, Atrx, Insr, Traf3ip3, 2410002F23Rik, Chil3, Ramp1, Fam193b, Rgl2, Gvin2, Tmem176a, Rsf1, 6330549D23Rik, Hnrnph3, Cd74, Macf1, Psg16, Kmt2a,
Cyp27a1, Rps6kb1, Eif4enif1, Il7r, Wnk4, Cxcl13, Fgd3, Gm21769, Snapc3, Gm42927, Igfbp4, Lilrb4a, Ccdc134, Evi2b, Sap25, Clcf1, Dtymk, Sugp2, Trim12c, Gpr165, Prpf38b, H2-Q6, Zw10, Slc16a6, Bhlhe41,
Zbtb20, C730034F03Rik, Plxnc1, Nsd1, Zfp69, Chd7, H2-Aa, Tia1, Cd177, Kcna3, Setd5, Wsb1, Pnisr, Wdr83, Csmd3, Hp, Phip, GM42688, Srek1, S100a8, Hgh1, Rictor, Tmf1, Tet3, Gm7666,
Ppox, Arhgap30, Tmem72, Gm17132, Prrc2c, Dst, Ngp, Smg1, Tnip2, Iffo1, Gm3052, Rab24, Stx5a, Zgpat, Kmt2d, Cd52, Col27a1, Lrrc45, Snhg11, Hnrnph1, Iigp1, Csprs, Rbm25, Dynlt1c, Hyal1,
Syt6, Tet2, Pde1b, Zrsr2, H2-Ab1, Cd72, Adrb1, Zc3h13, Samd9l, Adamts10, Pisd-ps1, Ddx60, BC005561, Pcp2, Slc25a37, Miip, Wnk1, Hcar2, Vps13d, Chd2, Zfp36, Czib, Resf1, Rasgrp4, Cd44,
Pvr, Tcirg1, Zfp950, Reg2, Gm12481, 9330151L19Rik, Mysm1, Rhno1, Ccnt2, Zcchc7, Adat1, Grk1, Adam8, Gvin3, Cdk13, Gsk3b, Kmt2c, Cfb, Bod1l, Ch25h, Pear1, Chst12, Ltf, 4930518I15Rik, Lcn2

Down-regulated or lower (250):
Rab11fip5 Anxa6 Mpc1 Sulf1 Eif5a2 Sdk1 Nucks1 Cetn2 Man1a Mdh1 Fcgr3 Gsto1 Myh9 Mob1a Enpp2 Msn Vwa5a Lrp11 Hmgb1 Parp12 Pja2 Hdhd2 Gnpda1 Kcnj9 Avl9
Pex7 Efemp2 Abhd17c Timp2 Sdcbp Polr2b Wdr1 Oxct1 Fnip2 Npl Adipor1 Ttr Skp1 Cat Renbp Atf2 Cstf2 Tgfa Rapsn Arpc5 Rubcn Prps2 Ly9 Abca9 Hadh
Eeig2 Acap2 Snap23 Gpt2 4833439L19Rik H3f3a Hprt1 Rbbp4 Sumo1 Cnp Oxr1 Atp6v1g1 Zfp706 Fis1 Anxa5 Nxt2 Snap29 Pebp1 Acly Rab6b Dock2 Cnot1 Sdha Cad Dazap2
Mff Tollip Tnks2 Abca2 Calm2 Zfr Glis3 Mtr Rab5b Bnip3l 2900026A02Rik Rab7 Creg1 Atp6v1c1 Psmb2 Aldh3a2 Cndp2 Chmp2b Psma6 Ghitm Sirt2 Vps4b Cd22 Hnrnpk Bzw1
Fbxw11 Chchd2 Fundc1 Atp6v1a Wdfy4 Idh3a Serp1 Aldh6a1 Ugp2 Hp1bp3 Pls3 Ahcyl2 Neurl1a Rcbtb2 Adi1 Itpr3 Oaz1 Ppp1ca Fech Ppp1cb Rnf7 Cryz Cltc Cd2ap Rab31
Immp1l Ldhb Scp2 Pld3 Zfp507 Tmod3 Ankfy1 Man2a1 Uap1l1 Lypd6 Rap1b Slc40a1 Gfpt1 Bfsp1 Cd63 Phyhd1 Vapa Plekhb2 Washc5 Angptl7 Sumo3 Cyfip1 Plcb4 Fcgrt Odc1
Rgs10 Nbl1 Esr1 Pfkfb3 Ppp2r5c Bnip3 Map1lc3b Sptssa Pde2a Gm21985 Dhrs1 Aldh2 Selenop Ube2j1 Nup214 Tex2 Med28 H2bc4 Cdc42 Btbd7 Slc38a3 Ube2h Pafah1b2 S1pr1 Fndc3a
Nek6 Rcan3 Hsd17b4 Akr1a1 Aldh4a1 Lamp1 Psat1 Mtpn Scd2 Steep1 Ywhab Uqcrc1 Lag3 Arb2a Eif5a Ddi2 Gab1 Ap1s2 Adgre1 Eif4g2 Jak1 Abhd4 Atg3 Tef Tuba1a
Styxl2 Add1 Rpe Flnb Ppp1ccb Gpd1l Copa Ace Kpna3 Serinc5 Capza2 Slc7a10 Vamp7 Ndfip1 Hadhb Washc2 Prkci Tln1 Tpp1 Crybb1 Ap1b1 Morf4l1 Vti1b Rassf4 Arsg
Gstp1 Arl5a Arhgap19 Ywhaq Cab39 Slc25a39 Gltp Abcc3 Gabarapl2 Vcp 2510009E07Rik Vps35 Add3 Ipmk Commd10 Isoc1 Ubqln1 Prdx1 Ddb1 Slc29a4 Dpysl2 Rab8b Spg11 Fam91a1 Slc25a5

Study: GSE139542
